Organism: Homo sapiens
Source: Enrichr library LINCS L1000 Chem Pert Consensus Sigs
Set type: genes differentially expressed after treatment with a drug or compound
Resource: https://maayanlab.cloud/sigcom-lincs/#/Download

Up-regulated or higher (242):
ABCC1 ABHD5 ADGRG2 ADM AKR1B10 AKR1C1 AKR1C2 AKR1C3 ALDH3A1 AMPD3 ANXA1 AP1G1 APOC1 AQP3 ARG1 ASXL2 ATF3 ATP6V1D ATP8B1 BAG3 BANP BASP1 BEX1 BEX3 BLVRB
CA12 CALML3 CBR3 CCDC86 CD163 CD36 CD55 CDC42SE1 CEBPB CEBPD CHAC1 CHI3L1 CHI3L2 CHIC2 CHL1 CHORDC1 CKS2 CLDN10 CLGN COBL COQ10B COXFA4L2 CP CRISP3 CTSL
CXCL13 CXCL8 CYCS CYP1B1 DDIT3 DDIT4 DEFB1 DLK1 DNAJA1 DNAJB1 DNAJB4 DNAJB9 DNAJC2 DNMT3B DUSP1 DUSP2 DUSP5 DYRK3 ENPP1 EPN2 FABP5 FCER1A FCGR3B FGG FGL2
FN1 FPR1 FTH1 FZD10 G0S2 G6PD GAL GALNT14 GCLC GCLM GLA GLRX2 GPX2 GPX3 HAL HAUS3 HERPUD1 HILPDA HMOX1 HOMER1 HSPA13 HSPA14 HSPA1A HSPA2 HSPA4L
HSPA5 HSPA6 HSPA8 HSPA9 HSPB8 HSPH1 IER5 IFRD1 IL1R2 INHBE INPP5F INTS6 ITM2A JMJD6 KCMF1 KEAP1 KIF14 KLF10 KYNU LBH LRP8 LST1 LYPD1 LYPD3 MAFB
MBP ME1 MED13 MFAP3L MGLL MLLT11 MPHOSPH6 MSANTD2 MSRB1 MUC5B NAMPT NEFH NEU1 NNMT NOTCH2NLA NPTX2 NQO1 NR0B1 NRIP3 NUP58 NXF1 OLFM1 OPN3 OSER1 OXTR
P3H2 PCDH17 PDZD2 PDZD8 PELI1 PFKP PGD PHACTR2 PHLDA1 PHLDA3 PIP4K2A PIR PITX1 PKP1 PLIN2 PLK2 PLXNC1 PPBP PPP1R15A PPP1R3C PRKCB PRPF4 PSME4 PTX3 RAB5IF
RAP2B RAPGEF2 REEP1 RGS2 RGS4 RND3 RPP40 RYBP S100A2 S100A8 S100A9 SCAND1 SEC24A SEC61B SERPINH1 SFN SIK1 SLC2A1 SLC30A1 SLC38A1 SLC38A2 SLC7A11 SLPI SOD2 SOWAHC
SPART SPRR3 SQSTM1 SRGN SRPRB STAM STATH STC1 STC2 STEAP3 STK10 SV2B SYNGR3 TAL1 TBC1D8 TCEAL9 TEX10 TFPI TFR2 THBD TMED5 TNFAIP6 TSPYL5 TUBA4A TUFT1
TUT7 TWIST1 TXNDC9 TXNL1 TXNRD1 UBR4 UCHL1 UFM1 UGDH USP7 VEGFA WDR7 YTHDF1 ZBTB38 ZFAND5 ZNF586 ZNF91

Down-regulated or lower (247):
SLC25A1, MAMLD1, CRIP1, CLDN3, TOP2A, CDC45, DEPTOR, CDK6, HEY1, DCPH1, ACSF2, UGT2B17, BCL7A, PLAAT3, MYO5C, CTNND1, WWTR1, MED24, HEY2, HSPG2, POSTN, RNH1, DPEP1, LPXN, ID4,
CD79A, GSTA4, WEE1, PEG10, SPINK1, ANOS1, COMP, CD79B, GATA6, AKR7A3, ZHX2, RRAS2, CDC20, ADAMDEC1, TNFSF10, LSR, GRHL2, MCM7, LUM, ASF1B, HOXB7, ISG15, SLC4A4, KCNN4, ALDOB,
SPOCK2, KLK2, HOXB6, HNMT, NCAPD2, SUCLG2, EMP1, MLXIP, ADH1B, CEACAM5, HOXC4, LEF1, REG3A, CANT1, KRT19, TRPM4, MME, SI, IFITM3, PUF60, IFIT1, MAB21L2, AKR7A2, MAGEA6, MT2A,
HDHD5, LGR5, VPS28, A1CF, METRN, IMPDH2, APOD, AIDA, NASP, NUSAP1, TNC, CDK4, RNASE1, TSPAN8, GSDMB, PCK2, SPARC, VTCN1, REG1A, RBM23, EEF1D, ZDHHC11, SERPINA3, CKB, LRRN3,
GPAA1, MAGEA3, FUCA1, RETSAT, ADIRF, LGALS4, B2M, AGR2, MT1G, CLDND1, NT5DC2, CAPN3, ATXN1, LGR4, SRPX, NT5E, CES2, TSPAN12, TCL1A, P2RX4, IFT57, PGGHG, RBM3, SLC1A1, FAM171A1,
MAGEC2, NYNRIN, CD81, GNAS, IFI6, PEBP1, AOC1, PALLD, FEZ1, CALB1, SNCAIP, GABRP, ID3, DDX60, IDH2, MGP, PGC, TYMS, EFEMP1, SLC7A9, NAV2, LTBP2, TKTL1, LAMP5, CD151,
KRT7, NEDD9, MXRA5, PAX5, LIMA1, WDR13, CTSH, RNPEP, PCLAF, GCG, DGAT1, FPGS, RPS6KA1, CALD1, MARCKSL1, ETHE1, UGT2B15, ARHGDIB, PIK3C2B, AMDHD2, CCNB1IP1, CCL19, FABP1, FAM3C, SFRP1,
ASPN, PLA1A, DEFA5, CRYBG1, HOOK2, MAGEA12, PTCH1, TGFB1I1, TFF1, PPIC, ALDH1A3, SULF1, VPS51, TAF10, COL4A3, GATM, RAMP1, VIL1, LEFTY1, GRINA, MEP1A, CD9, MOXD1, CCNG2, MT1E,
PTGIS, POU2AF1, PRAME, AKR1A1, GPD1L, CPSF1, TRAPPC6A, SINHCAF, SCNN1A, CST3, IGFBP2, TST, FCGBP, OLFM4, CHD7, S100A10, BIK, GPM6A, CORO1B, OSR2, HOXC6, LY75, EFNA1, ENPP2, USP18,
AOC3, FXYD3, DHFR, MKNK1, CD99, MAGEA4, CCDC85B, LGALS1, HMGN1, IFI27, EFHD1, ATP6V0E2, GGT1, SLC39A4, F13A1, SCRIB, MYO6, HNRNPF, BHLHE41, SSX1, ADAMTS1, TMC5

Gene set: CA-074-Me
